UPF2
Homo sapiens, Harmonizome dataset CM4AI KOLF21J CRISPRi Gene Perturbation Atlas

UPF2 regulator of nonsense transcripts homolog (yeast). This gene encodes a protein that is part of a post-splicing multiprotein complex involved in both mRNA nuclear export and mRNA surveillance. mRNA surveillance detects exported mRNAs with truncated open reading frames and initiates nonsense-mediated mRNA decay (NMD). When translation ends upstream from the last exon-exon junction, this triggers NMD to degrade mRNAs containing premature stop codons. This protein is located in the perinuclear area. It interacts with translation release factors and the proteins that are functional homologs of yeast Upf1p and Upf3p. Two splice variants have been found for this gene; both variants encode the same protein. [provided by RefSeq, Jul 2008] (NCBI Entrez Gene Database, 26019)

Set type: gene perturbation
Association: gene-gene perturbation associations by differential expression of gene A following perturbation of gene B
Measurement: gene expression by RNA-seq

Increased expression (268):
KRTDAP VAMP5 UNC93A ANKRD44 ANKRD45 COL9A2 KCNK17 CCDC68 NTF4 IQSEC3 LRRIQ1 ARL11 MR1 SOX6 MICAL2 TENT5C SLC25A30 FLACC1 ITPRID1 C1R ANKDD1B ZNF879 LYPD1 DAGLA DPPA2
SLC26A1 A4GALT FAM24B KREMEN2 LRRTM2 PLIN4 DHX58 GIP ZNF492 TMPRSS11D GTF2IRD2B CRTC2 DLL4 SOX1 HTR6 CHRND ATP8B4 JAG2 CYP2E1 OR2A42 PCDHB9 HLA-DPB1 DRP2 MUSK NEU4
DIRAS3 SPINT3 SLC39A5 BSX GUCY2F ARHGAP30 MBD3L3 TNNI1 LMO2 SOX14 SERPINE1 FAM229A PDZD9 LRRC10B USP50 OSBPL7 TMEM151B CFHR1 ANKRD42-DT PANK4 FDXACB1 CLDN14 GBGT1 LITAFD GIPR
TMPRSS5 TMEM196 ZNF446 IMPG1 UGT2B7 YPEL4 NFIC GOLGA6L7 CIMAP1D LOC124904542 PVALEF FYB2 GARIN2 ELOA2 ERFE CFAP141 NTMT2 CBLIF H2BC12 GPSM1 SDR16C5 CYP3A4 GOLGA6L4 MAG FOSL2
TNFRSF1B ACMSD ZFP28 PTPRN GDA TAS2R30 SLC22A14 CCDC92 FLT3LG TLR7 MOV10L1 COX8C SAMD10 VCX3A CCR9 LENG8 SLC12A1 ARHGEF38 SLC9A2 SH3TC2 GZMM PIGZ POU3F4 NIM1K CLIC2
EFCAB3 TNN ETNPPL KLRB1 PF4 TIGD6 LRRIQ3 TMED6 IRGM CH25H SLA2 FAM177B ENDOD1 ZNF382 FZD9 FAM47E RPRM BOLL HSPB8 ZMYND10 CMTM5 SPTBN5 CCL25 URAD TMEM139
OR4D1 CLEC4A MMAA TSPAN16 CITED1 SPATA16 EXD1 OPTC MEIS2 SMPD1 EVI2A ATP10B CTSE INSM1 CCDC184 TEKT3 DCDC2B RELN CHRNA6 MOB3C KCNV1 TF SMIM10 SCD5 TMEM31
TRHR TIMP4 SLC5A5 KCNH6 MNX1 SLC28A1 TMPRSS13 SLC39A12 VIPR2 LHX6 IRX3 SPN DCST1 RAB7B MAFA ALDH1A1 CD34 TRAM1L1 RNF38 TMEM86B SPINK13 GAD1 MT1M SP6 MMP21
ANXA2R SLC22A4 LCP1 GRIN2C FGF18 H1-3 DUS1L SLC7A7 ADAMTS5 NDUFV3 MUTYH FBXO5 LARP4B ITGB3BP MOSPD1 FABP6 MANSC4 ZNF692 C6orf89 NFX1 BEND7 SCO2 ZNF74 TRIM5 TAF1B
IGFBP4 GTF2E1 MTNAP1 RAB1B FXR1 FANCI LONP2 DOCK11 CSNK2A2 NKAPD1 POLR3K TRAF3IP2 FBXL2 RIPOR1 MEX3B SPACA9 MYLK4 DNAH17 SLC25A19 MCF2 GGNBP2 PAQR7 CYB5R1 WDTC1 CDPF1
NFATC1 CA4 OSCP1 JRK LIPA COX5B WASF3 NAB2 MAP2K6 CTNND2 NSMCE2 PYROXD2 ZBTB48 ZMYM5 ATP5MF ADAMTS20 DDRGK1 GATAD2A

Decreased expression (144):
RPUSD4, NUDT10, SUSD4, FHOD1, SLCO4A1, HACL2, NSMCE4A, FKBP7, HINT3, PIDD1, NKIRAS1, CCDC160, DVL1, SYDE1, ATG2A, AKAP19, PPCS, HLA-F, MXRA7, PRIMA1, PPP1R3C, GYPE, IGSF11, GLRA1, SAP25,
EIF3CL, LPAR4, ATXN7L2, TOM1, AMY2B, COL12A1, SGK2, WNT3A, AKAP6, HMSD, ADAM33, DDX47, ZNF451, INO80B, IDUA, BRF2, ALOX12, IKZF1, HBQ1, FLT4, ZNF584, KIAA1614, NGF, FAM13C, PDK2,
IL1A, ZNF419, ZSCAN16, AMER1, CRIPTO3, SAXO4, C3orf62, SEC14L6, SLC7A14, PLPP6, NPIPB12, ANKRD65, NRN1L, PELI3, HSH2D, LEAP2, YAF2, MATN1, ABCG2, ZSCAN1, MOG, HLA-DQB1, MAN2A2, GAPDH, ZNF559,
BET1L, RNLS, LYSET, SGSM2, MED8, TPGS1, CNP, H3C8, PDXK, CREG1, MEGF6, TMEM117, PDLIM4, PPIL1, APH1B, TTC3, CA14, CSGALNACT2, FBXL19, AXIN1, SLC9A9, ARHGAP24, EFHD2, PDLIM3, ZBTB32,
SSTR2, ZFAND2B, SPSB2, PDHB, TBCC, CLK2, B4GALT3, PTGR2, HNRNPL, GLS2, TACR3, POLR1B, CKLF, E2F8, FTL, NFS1, ECHDC3, PLOD3, PRMT1, PARP4, RAB11FIP4, RANBP1, SLC4A7, MUC12, BDP1,
TAS2R20, PHF5A, MYLIP, CPNE8, NOL12, TRIM28, ABHD8, FBXO27, SAP30, NFASC, CCDC77, ZFAND6, RPL13, BICD2, BABAM1, QDPR, GLI1, CIB1, CEBPZOS
